Signature: THROMBIN
Species: Rattus norvegicus
Database: PTMsigDB
Category: sites that change under a treatment, curated by PhosphoSitePlus

Proteins with sites that go up (5):
- Creb1 (cAMP responsive element binding protein 1): S133 up; PMID 11701463, 18378685
- Ppp1r12a (protein phosphatase 1, regulatory subunit 12A): T697 up; PMID 11509551, 12086958
- Mapk1 (mitogen activated protein kinase 1): T183 up; Y185 up; PMID 11443134, 16699171, 18378685
- Akt1 (AKT serine/threonine kinase 1): S473 up; PMID 11443134, 16699171, 21736902
- Mapk3 (mitogen activated protein kinase 3): T203 up; Y205 up; PMID 11443134, 16699171, 18378685
